Organism: Homo sapiens
Source: Enrichr library LINCS L1000 Chem Pert
Set type: genes differentially expressed after treatment with a drug or compound
Resource: https://clue.io/

Up-regulated or higher (37):
- TBC1D1 (TBC1 domain family member 1)
- ATP8B2 (ATPase phospholipid transporting 8B2)
- ITIH4 (inter-alpha-trypsin inhibitor heavy chain 4)
- MLEC (malectin)
- ARHGEF18 (Rho/Rac guanine nucleotide exchange factor 18)
- CLIP1 (CAP-Gly domain containing linker protein 1)
- LPCAT4 (lysophosphatidylcholine acyltransferase 4)
- BMP3 (bone morphogenetic protein 3)
- CDKN1B (cyclin dependent kinase inhibitor 1B)
- COIL (coilin)
- KIF3B (kinesin family member 3B)
- DOCK6 (dedicator of cytokinesis 6)
- BIRC5 (baculoviral IAP repeat containing 5)
- GAPDH (glyceraldehyde-3-phosphate dehydrogenase)
- AKR1A1 (aldo-keto reductase family 1 member A1)
- KLK8 (kallikrein related peptidase 8)
- BRD3OS (BRD3 opposite strand)
- HIC2 (HIC ZBTB transcriptional repressor 2)
- LSM14A (LSM14A mRNA processing body assembly factor)
- DNMT1 (DNA methyltransferase 1)
- NQO2 (N-ribosyldihydronicotinamide:quinone dehydrogenase 2)
- NAV2 (neuron navigator 2)
- COL2A1 (collagen type II alpha 1 chain)
- PTPRC (protein tyrosine phosphatase receptor type C)
- ZWILCH (zwilch kinetochore protein)
- TG (thyroglobulin)
- GGCX (gamma-glutamyl carboxylase)
- LGALS8 (galectin 8)
- HAVCR1 (hepatitis A virus cellular receptor 1)
- AKIRIN2-AS1
- ASAP3 (ArfGAP with SH3 domain, ankyrin repeat and PH domain 3)
- RAB3GAP2 (RAB3 GTPase activating non-catalytic protein subunit 2)
- DPT (dermatopontin)
- DTNA (dystrobrevin alpha)
- OR10J1 (olfactory receptor family 10 subfamily J member 1)
- MARS1 (methionyl-tRNA synthetase 1)
- WASHC3 (WASH complex subunit 3)

Down-regulated or lower (45):
ABHD2 ACTL6B ADRA1A AHNAK AKAP1 AKR1C1 AQP1 ARHGAP25 ASGR2 ASIC2 ATP6V0C ATXN7L1 BCAT1 C2 C6orf62 CAPG CAPRIN1 CCHCR1 CCL5 CD86 CDV3 CGREF1 CLDN7 CNNM3 CPA2
CYB5R4 CYP2A7P1 DENR DOCK6 DYNC1LI2 EIF4A1 EMC7 ERAP1 F11R FKBP4 GATA4 H2AC11 HNRNPH2 IL16 PHKB PPP1CC PSMB10 TACC2 TMEM267 TRIM13

Gene set: CPC008 HCC515 6H-ncgc00185087-01-10.0
